Organism: Homo sapiens
Source: Harmonizome dataset CMAP Signatures of Differentially Expressed Genes for Small Molecules
Set type: small molecule perturbation
Association: gene-small molecule associations by differential expression of gene following small molecule perturbation
Measurement: gene expression by microarray

Increased expression (100):
- A2M (alpha-2-macroglobulin)
- AAMDC (adipogenesis associated Mth938 domain containing)
- ACAN (aggrecan)
- ADD2 (adducin 2)
- AGO4 (argonaute RISC component 4)
- AKAP1 (A-kinase anchoring protein 1)
- ANGPTL4 (angiopoietin like 4)
- AQP4 (aquaporin 4)
- ARPIN (actin related protein 2/3 complex inhibitor)
- ARRB1 (arrestin beta 1)
- ATP9A (ATPase phospholipid transporting 9A)
- BCL3 (BCL3 transcription coactivator)
- BMP7 (bone morphogenetic protein 7)
- BORCS6 (BLOC-1 related complex subunit 6)
- BTRC (beta-transducin repeat containing E3 ubiquitin protein ligase)
- CACNB1 (calcium voltage-gated channel auxiliary subunit beta 1)
- CAMK4 (calcium/calmodulin dependent protein kinase IV)
- CEACAM1 (CEA cell adhesion molecule 1)
- CFAP69 (cilia and flagella associated protein 69)
- CHRNA9 (cholinergic receptor nicotinic alpha 9 subunit)
- CIB2 (calcium and integrin binding family member 2)
- CLTA (clathrin light chain A)
- CNTFR (ciliary neurotrophic factor receptor)
- CPNE7 (copine 7)
- CYP2A6 (cytochrome P450 family 2 subfamily A member 6)
- CYP3A5 (cytochrome P450 family 3 subfamily A member 5)
- DAPK2 (death associated protein kinase 2)
- DRD2 (dopamine receptor D2)
- EGR2 (early growth response 2)
- EPB41L5 (erythrocyte membrane protein band 4.1 like 5)
- F13A1 (coagulation factor XIII A chain)
- FGFR2 (fibroblast growth factor receptor 2)
- FUT6 (fucosyltransferase 6)
- HBS1L (HBS1 like translational GTPase)
- HDC (histidine decarboxylase)
- HPCAL4 (hippocalcin like 4)
- IL2RG (interleukin 2 receptor subunit gamma)
- INKA2 (inka box actin regulator 2)
- INO80D (INO80 complex subunit D)
- INSIG1 (insulin induced gene 1)
- KANSL1L (KAT8 regulatory NSL complex subunit 1 like)
- KCNE4 (potassium voltage-gated channel subfamily E regulatory subunit 4)
- KCNQ2 (potassium voltage-gated channel subfamily Q member 2)
- KLF6 (KLF transcription factor 6)
- KRT34 (keratin 34)
- KRT38 (keratin 38)
- LENEP (lens epithelial protein)
- LIME1 (Lck interacting transmembrane adaptor 1)
- LMO1 (LIM domain only 1)
- MAP2K5 (mitogen-activated protein kinase kinase 5)
- MCOLN3 (mucolipin TRP cation channel 3)
- MS4A6A (membrane spanning 4-domains A6A)
- MTHFR (methylenetetrahydrofolate reductase)
- MTMR3 (myotubularin related protein 3)
- MTMR8 (myotubularin related protein 8)
- N4BP1 (NEDD4 binding protein 1)
- NCAN (neurocan)
- NOCT (nocturnin)
- NPPA (natriuretic peptide A)
- ODAM (odontogenic, ameloblast associated)
- PACS1 (phosphofurin acidic cluster sorting protein 1)
- PCSK6 (proprotein convertase subtilisin/kexin type 6)
- PDE4D (phosphodiesterase 4D)
- PDK4 (pyruvate dehydrogenase kinase 4)
- PIK3R5 (phosphoinositide-3-kinase regulatory subunit 5)
- PMCHL1 (pro-melanin concentrating hormone like 1 (pseudogene))
- PPFIBP2 (PPFIB scaffold protein 2)
- PRKG2 (protein kinase cGMP-dependent 2)
- RAB6A (RAB6A, member RAS oncogene family)
- RBMS2 (RNA binding motif single stranded interacting protein 2)
- RGS17 (regulator of G protein signaling 17)
- RNF43 (ring finger protein 43)
- RNF6 (ring finger protein 6)
- RPL10L (ribosomal protein L10 like)
- RSPH14 (radial spoke head 14 homolog)
- RUNX1 (RUNX family transcription factor 1)
- SCNN1G (sodium channel epithelial 1 subunit gamma)
- SEL1L (SEL1L adaptor subunit of SYVN1 ubiquitin ligase)
- SEMA5A (semaphorin 5A)
- SEMA6D (semaphorin 6D)
- SIGLEC6 (sialic acid binding Ig like lectin 6)
- SLC15A2 (solute carrier family 15 member 2)
- SLC2A1 (solute carrier family 2 member 1)
- SLC6A2 (solute carrier family 6 member 2)
- SLC6A20 (solute carrier family 6 member 20)
- SP1 (Sp1 transcription factor)
- ST3GAL6 (ST3 beta-galactoside alpha-2,3-sialyltransferase 6)
- STAB1 (stabilin 1)
- TCP11 (t-complex 11)
- TEF (TEF transcription factor, PAR bZIP family member)
- TFEB (transcription factor EB)
- TRPC4 (transient receptor potential cation channel subfamily C member 4)
- TUBA8 (tubulin alpha 8)
- UCP3 (uncoupling protein 3)
- USP29 (ubiquitin specific peptidase 29)
- VCX2 (variable charge X-linked 2)
- YIPF2 (Yip1 domain family member 2)
- ZBTB17 (zinc finger and BTB domain containing 17)
- ZNF76 (zinc finger protein 76)
- ZSCAN32 (zinc finger and SCAN domain containing 32)

Decreased expression (98):
ABCA7, ACKR3, AFAP1, AGPAT3, ANP32A-IT1, ANXA2P3, APLP1, ARHGEF28, ARL14, C11orf71, C1R, CA8, CABYR, CASP3, CHM, CHMP6, COBL, COCH, CREB5, CXCL3, CYP39A1, DDX60, DENND2D, DEPTOR, DNAAF11,
DNAI4, DNAL4, DOK5, EFNB1, EGF, EGFL7, ELP6, ERCC4, ERN2, FAIM, FBXW7, FGF13, FGL1, GABRB2, GNG4, GRAMD1C, H2AC13, H2BC14, HAS2, HOXC13, ID3, IFI6, IFIT2, IFNA14, IPO8,
IRAK4, JCAD, JMJD4, KLK5, KRT31, L2HGDH, LINS1, LMNB1, LSM14B, MANEA, MAP3K14, MOXD1, MRM1, MUC3A, MX1, MXD3, NDP, NFKBIL1, NME5, NPFFR1, NRTN, OLFML2A, P3H2, PCDHGB5, PLCD1,
PRAMEF11, PTK7, RAB3A, RARS1, RASSF2, SCN10A, SDC3, SETBP1, SLC5A2, STAG3L4, SUZ12P1, TMC5, TNNI3, TRAPPC14, TRMT2A, TUBA3C, YJU2, ZBTB22, ZBTB39, ZNF350, ZNF428, ZNF552, ZNF768

Set: raloxifene-5759
